Organism: Homo sapiens
Source: Enrichr library LINCS L1000 Chem Pert Consensus Sigs
Set type: genes differentially expressed after treatment with a drug or compound
Resource: https://maayanlab.cloud/sigcom-lincs/#/Download

Up-regulated or higher (249):
PLXNA2, ESR1, OSR2, ITGB2, RAP1GAP2, HOXB6, DPP4, TYMS, MBP, PAFAH1B1, FRZB, ANK2, CENPU, QPRT, C1QA, TOP2A, ESRP2, TENT4A, ELOC, KCND3, CD36, EEF1A2, ZFPM2, TBC1D9, REEP1,
TRIB3, PIEZO2, MB, LY6E, EXPH5, ADAP2, SYBU, NAV3, ZNF331, PARP2, PI4KA, SCGB1D2, TTN, SPON1, PTGIS, CA2, ELAVL4, FABP7, RAB20, GABRE, ESRP1, TNFRSF21, DCLK1, SNX10, HOMER2,
SGCE, S100A4, SCUBE2, MMP2, GAB2, CNPY3, GALNT6, SOCS1, GUCY1A1, SLC29A1, MEIS1, DES, NVL, PBX3, KLK6, SUSD4, ADCY1, HMGB2, FKBP4, RFTN1, CHGB, DNMT1, RHOBTB3, MTUS1, SLC1A3,
WT1, RARRES2, CPE, SLC6A3, PTP4A3, MYOF, EPHB2, APBB2, FN1, SNX13, RYBP, PCNA, SCGN, SCGB2A1, KLK5, NIT1, NFKB2, YME1L1, PDZRN3, PCSK1, POLG2, TIMM9, SLC16A6, EMP2, LUM,
GPNMB, SEZ6L2, RUFY3, FLT1, SPRED2, BAHCC1, MGLL, CARMIL1, TCTA, PRKAR2B, FUT1, BEX1, PIP, GREM1, TCF21, CALML5, TYROBP, STMN2, RET, RAPGEF5, FEN1, PON3, FGL2, ICAM1, MAP7,
EXT1, GUCY1B1, C3, NR4A2, MTRR, SNAP25, BMP4, CELSR1, MYRF, SCD, DAAM1, ST6GALNAC5, MOCOS, NREP, HOXB2, PDLIM3, STK39, DOCK9, GATM, CD40, EFR3A, TACC3, MFAP4, FASN, PCLAF,
RBFOX1, DHCR7, ARID1A, CASP10, NBEA, NUSAP1, NARS2, PDGFD, MELK, L1CAM, DOCK4, SPARCL1, MYLK, LIMCH1, CDC20, SORL1, COL4A5, RTN2, ISL1, ANOS1, SPRY4, HOXC6, LAMP5, KCNK3, KCNS3,
CHKA, MRPL15, UCP2, RGCC, LYZ, RGS5, LPAR6, PTPN3, DNAJB6, ANGPT2, SORT1, APEX1, SCG5, LGALS3BP, A2M, PALMD, TSPAN12, PEG3, ENC1, PRC1, CYP4B1, CRABP2, RTN1, WSB1, RRM2,
NUP85, CAP2, HSPB8, PSRC1, CALM3, NCOA3, UPK3B, LAMA2, ADGRF5, PDZD2, PLK2, PEG10, SLIT2, CADM1, LRIG1, CD93, RCAN2, NUAK1, INPP5A, EGLN3, ITGA4, TFPI2, KRT19, GNA15, PAXIP1,
FRY, LPCAT1, ARHGDIB, COXFA4L2, CNTNAP2, ATP1A2, CFD, MAPK9, ESM1, SYT1, AGPAT5, MX1, AGL, AHR, SPRY1, AMDHD2, CCND1, TUBA3D, DLC1, AUTS2, EDNRA, PLN, ACSL1, NPTX2

Down-regulated or lower (248):
ABHD4, ACOT9, ADD3, ADM, AIM2, AK1, AKAP7, AKR1B1, AKR1B10, ALDOB, AMACR, ANXA1, ANXA10, AOC1, APOL1, APOL2, ARL14, ATF3, ATP5MC2, BASP1, BMI1, BPGM, BTN3A1, CCL18, CCL5,
CCN2, CD52, CD59, CDC25B, CDK14, CDKN1A, CDKN1B, CEACAM1, CEACAM7, CHIC2, CIAO3, CLC, CLCN3, CMPK1, COBL, COCH, COL5A2, COPZ1, COTL1, COX6B1, CRYL1, CSGALNACT1, CSRP1, CST3, CST7,
CTSE, CXCL13, CXCL5, CXCL8, CYP1B1, CYP27B1, CYP4F3, DEFB1, DEPP1, DLST, DRC9, DSP, DUOX2, DUSP8, E2F2, ECI2, EIF3F, ELF3, ELOB, EMP1, ERAP1, F2R, F2RL1, FABP1, FAM171A1,
FBXL12, FERMT1, FKBP11, FLI1, FNTA, FOXO1, FXYD3, GABARAPL2, GABRP, GBP2, GDPD5, GNAI1, GOLM1, GOLPH3L, GPX2, GPX4, GRN, GSAP, GSDMB, GSTM3, GSTP1, GZMA, GZMB, HERPUD1, HEXB,
HLA-B, HOPX, HSPA1A, HSPB1, ID1, ID3, ID4, IER5, IFT25, IGFBP5, IL1B, IL2RB, IL2RG, IL7R, IQGAP2, ISG20, ITGA3, ITGAE, ITGAV, KCNJ16, KCNN4, KDM3A, KIF13B, KLF10, KLF2,
KLF4, KRT14, KRT15, KRT17, KRT5, KRT6A, KRT6B, KRT7, LAMP3, LEFTY1, LGALS4, LMO4, LTA4H, LY75, MAFF, MAP1LC3B, MAPKAPK2, MBD2, MEF2C, METRN, MGST3, MIF, MMP1, MMP12, MOK,
MS4A1, MT1E, MT1F, MT1G, MT1H, MXRA7, MYL6, NPC2, NQO1, NR0B1, NUDT11, OAZ2, OFD1, OPTN, P4HA1, PAH, PCBP2, PCK1, PDK4, PDLIM4, PDZK1IP1, PELI2, PF4, PFDN5, PGAP3,
PHLDA2, PHLPP1, PHYH, PI3, PLCG1, POU2AF1, PPBP, PRDX1, PRDX4, PRG2, PRSS21, PSMD4, PTX3, PYGB, R3HDM4, RAB13, RAB9A, RAC2, RAP1B, RCN1, RELB, RETSAT, RGS2, RHOB, RHOC,
RIPOR2, RPL35A, RPL36, RPS26, RPS27L, RPS5, RUBCNL, S100A10, S100A2, S100A9, SAT1, SATB2, SCN3A, SERPINA3, SERPINB5, SLC16A4, SLC25A14, SLC39A14, SLC6A14, SOD1, SPINK1, SPOCK1, SPRR1B, SQSTM1, SRGN,
SSR4, TCIM, TCL1A, TFPI, TKTL1, TLR4, TM4SF4, TMEM106B, TMEM59, TNFRSF10B, TNFSF10, TRAPPC3, TSPAN1, TSPAN8, TSPO, TUFT1, TXNIP, UBL5, UCHL1, VCL, WEE1, XK, YPEL5

Gene list: Neostigmine
